Organism: Homo sapiens
Source: CM4AI KOLF21J CRISPRi Gene Perturbation Atlas, Harmonizome

Up-regulated genes (213):
TF, ULBP1, SLC10A7, C1QL3, CANX, SOWAHB, ABCA8, NKPD1, STK25, KIF12, LZTR1, GPR149, ART1, CLRN1, SLC17A8, GPR37L1, LBX2, C2orf66, HCRT, SPEF1, PLEK2, VTCN1, WNT16, GPM6A, BHLHA9,
PAX8, TRPM1, ZIM2, FBXO47, TEX19, MPP4, MCM3AP, HDC, CAMK2B, CLEC19A, CC2D2B, SAXO2, CLEC18A, L3MBTL1, LRRC32, CYTH4, ZNF532, C1D, PNLDC1, TMEM86A, TNNI2, OPN1SW, CATSPER3, TEX29, TCEA2,
TAF7L, NOX3, RGR, HMGCLL1, PRSS22, ESR1, ANXA10, GJC2, AKR7A3, CCNA1, ADAT3, SLC22A9, ASCL3, STX11, EEIG2, KRTAP5-7, MIXL1, PDCD1LG2, REC114, EGR2, ZNF283, SVIP, TMEM222, CSNK1A1L, TAGAP,
CEACAM8, SLC7A9, GPR4, DNMT1, TRIM7, FAM161B, CD1C, TRMT10A, NTRK1, KCNK4, TPTE, FUT6, RHCG, AHRR, NT5C1A, FOXR1, SLC6A12, CHD2, NRROS, RNF183, XCL1, SULT1C3, LTB, OSBPL8, CDH19,
ACTL10, KRT86, CFAP99, SIRPB2, CAMSAP2, C2CD4B, THEM5, TMEM45B, GOLGA8N, MUC13, C4A, C5AR2, ECM1, NPFFR1, CEACAM19, DDN, CCDC28A, SGCE, TIPE1, TMPRSS11A, PRKD3, CYP1A1, MAGEB17, SAMD7, KIAA1671,
STOML3, MAGI2, SMIM22, CCDC197, SHMT2, DRD2, LAMB4, STING1, CIBAR2, EFCAB3, MOV10L1, SCNN1B, MSI1, TARDBP, TBC1D3L, HCST, MCHR1, SMPD2, RGS8, NIPBL, PEF1, APOBEC3H, LRP12, MEP1A, CRYGA,
RAB28, RAD17, SBK2, GABRR3, SCAF8, PVRIG, FAM90A11, OR10AG1, DOK7, TRIM55, VMO1, NCF1, POSTN, SMIM17, ERV3-1, CIDEC, CLCNKB, KDM3B, ENOX1, RASA3, DIRAS3, PCP2, NLRP6, MBD6, FTO,
FAM180A, ADAR, LRCOL1, ZBTB7A, ACE2, RET, SENP8, CLEC6A, DUSP29, LILRA4, LRP1B, TMEM132B, LMOD3, ASF1B, GSG1, BATF2, TNIP1, RNF149, CCNO, GSDMC, VCPKMT, CTXN2, TAF15, OTOR, PRRX1,
ARL5C, NACA2, ZC3H11B, TMEM236, GIPC3, GCSAML, COL15A1, SRMS, PUM2, MYADML2, NPIPB8, TP53INP2, BAIAP2L1

Silenced gene: CEBPZOS
